# LJP006 PC3 24H-GSK-1059615-10

Organism: Homo sapiens
Source: Enrichr library LINCS L1000 Chem Pert
Set type: genes differentially expressed after treatment with a drug or compound
Resource: https://clue.io/

Up-regulated or higher (138):
- NET1 (neuroepithelial cell transforming 1)
- IFI6 (interferon alpha inducible protein 6)
- CD44 (CD44 molecule (IN blood group))
- DUSP4 (dual specificity phosphatase 4)
- IRS1 (insulin receptor substrate 1)
- TCF4 (transcription factor 4)
- ITGB4 (integrin subunit beta 4)
- RARRES1 (retinoic acid receptor responder 1)
- ST6GALNAC2 (ST6 N-acetylgalactosaminide alpha-2,6-sialyltransferase 2)
- GSN (gelsolin)
- XYLT1 (xylosyltransferase 1)
- TRIM8 (tripartite motif containing 8)
- TPP1 (tripeptidyl peptidase 1)
- TFF1 (trefoil factor 1)
- CCNG2 (cyclin G2)
- FXR1 (FMR1 autosomal homolog 1)
- RELB (RELB proto-oncogene, NF-kB subunit)
- SNCA (synuclein alpha)
- PDE4D (phosphodiesterase 4D)
- CYTL1 (cytokine like 1)
- EPAS1 (endothelial PAS domain protein 1)
- IDUA (alpha-L-iduronidase)
- LGALS8 (galectin 8)
- PPFIBP2 (PPFIB scaffold protein 2)
- IGFBP7 (insulin like growth factor binding protein 7)
- ADAM28 (ADAM metallopeptidase domain 28)
- ITGB5 (integrin subunit beta 5)
- SLC2A10 (solute carrier family 2 member 10)
- HLA-DMA (major histocompatibility complex, class II, DM alpha)
- P4HTM (prolyl 4-hydroxylase, transmembrane)
- LOC100506168
- HOXA5 (homeobox A5)
- CCN2 (cellular communication network factor 2)
- BECN1 (beclin 1)
- CSGALNACT1 (chondroitin sulfate N-acetylgalactosaminyltransferase 1)
- CDKN2A (cyclin dependent kinase inhibitor 2A)
- PXDN (peroxidasin)
- PBXIP1 (PBX homeobox interacting protein 1)
- TXNIP (thioredoxin interacting protein)
- CD9 (CD9 molecule)
- HOOK2 (hook microtubule tethering protein 2)
- TMC5 (transmembrane channel like 5)
- IRF9 (interferon regulatory factor 9)
- NOP53 (NOP53 ribosome biogenesis factor)
- LXN (latexin)
- IRS2 (insulin receptor substrate 2)
- F3 (coagulation factor III, tissue factor)
- VNN1 (vanin 1)
- COL4A2 (collagen type IV alpha 2 chain)
- FUCA1 (alpha-L-fucosidase 1)
- HMG20B (high mobility group 20B)
- H2BC5 (H2B clustered histone 5)
- MKNK1 (MAPK interacting serine/threonine kinase 1)
- GALNT7 (polypeptide N-acetylgalactosaminyltransferase 7)
- NUAK1 (NUAK family kinase 1)
- RGL1 (ral guanine nucleotide dissociation stimulator like 1)
- FEZ2 (fasciculation and elongation protein zeta 2)
- MGP (matrix Gla protein)
- GATA2 (GATA binding protein 2)
- SMAD3 (SMAD family member 3)
- PTCH1 (patched 1)
- SECISBP2L (SECIS binding protein 2 like)
- ATRX (ATRX chromatin remodeler)
- GABARAPL1 (GABA type A receptor associated protein like 1)
- SAT1 (spermidine/spermine N1-acetyltransferase 1)
- LTBP3 (latent transforming growth factor beta binding protein 3)
- LAMB2 (laminin subunit beta 2)
- HDAC6 (histone deacetylase 6)
- MAOA (monoamine oxidase A)
- ETV1 (ETS variant transcription factor 1)
- H2AC6 (H2A clustered histone 6)
- CCDC92 (coiled-coil domain containing 92)
- SELENOP (selenoprotein P)
- GSDMB (gasdermin B)
- HBP1 (HMG-box transcription factor 1)
- HSD17B11 (hydroxysteroid 17-beta dehydrogenase 11)
- TARBP1 (tRNA guanosine 2 -O-methyltransferase TARBP1)
- CCNL2 (cyclin L2)
- ERBB2 (erb-b2 receptor tyrosine kinase 2)
- GPX3 (glutathione peroxidase 3)
- PILRB (paired immunoglobin like type 2 receptor beta)
- FAM114A1 (family with sequence similarity 114 member A1)
- ARL6IP5 (ARF like GTPase 6 interacting protein 5)
- TIMP3 (TIMP metallopeptidase inhibitor 3)
- XIST (X inactive specific transcript)
- CHGB (chromogranin B)
- TPCN1 (two pore segment channel 1)
- STK39 (serine/threonine kinase 39)
- PIK3C2B (phosphatidylinositol-4-phosphate 3-kinase catalytic subunit type 2 beta)
- MAF (MAF bZIP transcription factor)
- CDKN1B (cyclin dependent kinase inhibitor 1B)
- ADAM10 (ADAM metallopeptidase domain 10)
- LGALS3 (galectin 3)
- CALCOCO1 (calcium binding and coiled-coil domain 1)
- BAZ2B (bromodomain adjacent to zinc finger domain 2B)
- CFB (complement factor B)
- CPS1 (carbamoyl-phosphate synthase 1)
- ABAT (4-aminobutyrate aminotransferase)
- RRBP1 (ribosome binding protein 1)
- YIPF3 (Yip1 domain family member 3)
- H1-2 (H1.2 linker histone, cluster member)
- JUP (junction plakoglobin)
- TFF3 (trefoil factor 3)
- CDK19 (cyclin dependent kinase 19)
- MLPH (melanophilin)
- CD55 (CD55 molecule (Cromer blood group))
- BCL6 (BCL6 transcription repressor)
- CSNK1D (casein kinase 1 delta)
- SPINT2 (serine peptidase inhibitor, Kunitz type 2)
- NEAT1 (nuclear paraspeckle assembly transcript 1)
- SLC11A2 (solute carrier family 11 member 2)
- RBM5 (RNA binding motif protein 5)
- AGR2 (anterior gradient 2, protein disulphide isomerase family member)
- CDK5RAP3 (CDK5 regulatory subunit associated protein 3)
- ATP9A (ATPase phospholipid transporting 9A)
- S100P (S100 calcium binding protein P)
- HLA-E (major histocompatibility complex, class I, E)
- PDLIM5 (PDZ and LIM domain 5)
- IGF1R (insulin like growth factor 1 receptor)
- BASP1 (brain abundant membrane attached signal protein 1)
- FOLR1 (folate receptor alpha)
- SNHG32 (small nucleolar RNA host gene 32)
- ST6GAL1 (ST6 beta-galactoside alpha-2,6-sialyltransferase 1)
- PLSCR4 (phospholipid scramblase 4)
- CTDSP2 (CTD small phosphatase 2)
- ASMTL (acetylserotonin O-methyltransferase like)
- NTS (neurotensin)
- GOLGA8H (golgin A8 family member H)
- SLC39A6 (solute carrier family 39 member 6)
- CEACAM6 (CEA cell adhesion molecule 6)
- ITIH5 (inter-alpha-trypsin inhibitor heavy chain 5)
- PRSS23 (serine protease 23)
- GRIA2 (glutamate ionotropic receptor AMPA type subunit 2)
- EML3 (EMAP like 3)
- CP (ceruloplasmin)
- DOCK9 (dedicator of cytokinesis 9)
- MAGED1 (MAGE family member D1)
- RSRP1 (arginine and serine rich protein 1)

Down-regulated or lower (123):
- ACAT2 (acetyl-CoA acetyltransferase 2)
- AGPAT5 (1-acylglycerol-3-phosphate O-acyltransferase 5)
- AK4 (adenylate kinase 4)
- ATAD2 (ATPase family AAA domain containing 2)
- ATG3 (autophagy related 3)
- BNIP3 (BCL2 interacting protein 3)
- CA2 (carbonic anhydrase 2)
- CALML3 (calmodulin like 3)
- CD200 (CD200 molecule)
- CD24 (CD24 molecule)
- CDC25A (cell division cycle 25A)
- CDC6 (cell division cycle 6)
- CDC7 (cell division cycle 7)
- CDK2 (cyclin dependent kinase 2)
- CENPU (centromere protein U)
- CEP15 (centrosomal protein 15)
- CHEK1 (checkpoint kinase 1)
- CHST15 (carbohydrate sulfotransferase 15)
- CORO1C (coronin 1C)
- CSTA (cystatin A)
- CYB5A (cytochrome b5 type A)
- CYCS (cytochrome c, somatic)
- DBI (diazepam binding inhibitor, acyl-CoA binding protein)
- DCTPP1 (dCTP pyrophosphatase 1)
- DDIT4 (DNA damage inducible transcript 4)
- DHCR7 (7-dehydrocholesterol reductase)
- DLEU1 (deleted in lymphocytic leukemia 1)
- DSCC1 (DNA replication and sister chromatid cohesion 1)
- DTL (denticleless E3 ubiquitin protein ligase adapter)
- ELOVL6 (ELOVL fatty acid elongase 6)
- ENO1 (enolase 1)
- EXO1 (exonuclease 1)
- FABP5 (fatty acid binding protein 5)
- FADS1 (fatty acid desaturase 1)
- FAM162A (family with sequence similarity 162 member A)
- FDFT1 (farnesyl-diphosphate farnesyltransferase 1)
- FEN1 (flap structure-specific endonuclease 1)
- FGFR4 (fibroblast growth factor receptor 4)
- FKBP4 (FKBP prolyl isomerase 4)
- GGCT (gamma-glutamylcyclotransferase)
- GINS1 (GINS complex subunit 1)
- GINS2 (GINS complex subunit 2)
- GPI (glucose-6-phosphate isomerase)
- H2AZ1 (H2A.Z variant histone 1)
- HAT1 (histone acetyltransferase 1)
- HBB (hemoglobin subunit beta)
- HELLS (helicase, lymphoid specific)
- HILPDA (hypoxia inducible lipid droplet associated)
- HMGCS1 (3-hydroxy-3-methylglutaryl-CoA synthase 1)
- HMOX2 (heme oxygenase 2)
- HNRNPAB (heterogeneous nuclear ribonucleoprotein A/B)
- HSPB8 (heat shock protein family B (small) member 8)
- IL13RA2 (interleukin 13 receptor subunit alpha 2)
- IL1R2 (interleukin 1 receptor type 2)
- INSIG1 (insulin induced gene 1)
- KLF4 (KLF transcription factor 4)
- KRT13 (keratin 13)
- KRT5 (keratin 5)
- MAD2L1 (mitotic arrest deficient 2 like 1)
- MAPKAPK3 (MAPK activated protein kinase 3)
- MCM10 (minichromosome maintenance 10 replication initiation factor)
- MCM2 (minichromosome maintenance complex component 2)
- MCM3 (minichromosome maintenance complex component 3)
- MCM4 (minichromosome maintenance complex component 4)
- MCM5 (minichromosome maintenance complex component 5)
- MCM6 (minichromosome maintenance complex component 6)
- MELK (maternal embryonic leucine zipper kinase)
- MLLT11 (MLLT11 transcription factor 7 cofactor)
- MMP12 (matrix metallopeptidase 12)
- MSMO1 (methylsterol monooxygenase 1)
- MYBL2 (MYB proto-oncogene like 2)
- NDUFA8 (NADH:ubiquinone oxidoreductase subunit A8)
- ODC1 (ornithine decarboxylase 1)
- OIP5 (Opa interacting protein 5)
- ORC6 (origin recognition complex subunit 6)
- PBX3 (PBX homeobox 3)
- PGK1 (phosphoglycerate kinase 1)
- POLE2 (DNA polymerase epsilon 2, accessory subunit)
- POLE3 (DNA polymerase epsilon 3, accessory subunit)
- POLR3K (RNA polymerase III subunit K)
- PPIF (peptidylprolyl isomerase F)
- PPP1R3C (protein phosphatase 1 regulatory subunit 3C)
- PRIM1 (DNA primase subunit 1)
- PSMG1 (proteasome assembly chaperone 1)
- PTGES3 (prostaglandin E synthase 3)
- RAB5IF (RAB5 interacting factor)
- RAD51 (RAD51 recombinase)
- RAD51AP1 (RAD51 associated protein 1)
- RANBP1 (RAN binding protein 1)
- RFC2 (replication factor C subunit 2)
- RFC3 (replication factor C subunit 3)
- RFC5 (replication factor C subunit 5)
- RPP25 (ribonuclease P/MRP subunit p25)
- RRM2 (ribonucleotide reductase regulatory subunit M2)
- RRS1 (regulator of ribosome synthesis 1)
- S100A2 (S100 calcium binding protein A2)
- S100A7 (S100 calcium binding protein A7)
- S100A8 (S100 calcium binding protein A8)
- S100A9 (S100 calcium binding protein A9)
- SCARB1 (scavenger receptor class B member 1)
- SDC1 (syndecan 1)
- SFN (stratifin)
- SLC43A3 (solute carrier family 43 member 3)
- SMC2 (structural maintenance of chromosomes 2)
- SPINK5 (serine peptidase inhibitor Kazal type 5)
- SPRR1A (small proline rich protein 1A)
- SPRR2B (small proline rich protein 2B)
- SRGN (serglycin)
- TEAD4 (TEA domain transcription factor 4)
- TFDP1 (transcription factor Dp-1)
- TFRC (transferrin receptor)
- THAP11 (THAP domain containing 11)
- TMEM158 (transmembrane protein 158)
- TMEM38B (transmembrane protein 38B)
- TMEM97 (transmembrane protein 97)
- TMPO (thymopoietin)
- TSPYL5 (TSPY like 5)
- TUBB2A (tubulin beta 2A class IIa)
- TYMS (thymidylate synthetase)
- UCHL5 (ubiquitin C-terminal hydrolase L5)
- UNG (uracil DNA glycosylase)
- VDAC3 (voltage dependent anion channel 3)
- WNT5A (Wnt family member 5A)
